Organism: Homo sapiens
Source: Harmonizome dataset LINCS L1000 CMAP Chemical Perturbation Consensus Signatures
Set type: small molecule perturbation
Association: gene-small molecule associations by differential expression of gene following small molecule perturbation
Measurement: gene expression by L1000 assay

Increased expression (264):
LYPD3, PDS5B, AP1AR, CSTA, DCAF17, GABRG2, EIF4E, ADGRA3, GPN1, NXN, PPP4R3B, RPL23AP7, CDH18, PPP3CA, ZNF280D, FHIT, TRPC1, TMEM267, RRP15, FZD7, NEK4, MAP2K4, SV2B, TMEM268, PAK1IP1,
ANAPC13, ZKSCAN7, CPLANE1, PARN, DTWD1, ZNF518A, BTBD8, TBC1D9, BRIX1, ZNF236, NXPE3, RIT2, UGGT2, FERRY3, CDH10, NUAK1, OMD, MRPS18C, GPR65, GUF1, SFMBT1, SNX16, ERCC8, MTAP, ABCA11P,
ZNF593, TRAPPC13, TRDMT1, ZFX, GRSF1, TTC33, ATF1, AIMP1, FABP5, SRPK2, RNASEH2B, GABRA1, EOGT, GTPBP4, MAGOHB, EIPR1, NABP1, BMI1, YRDC, TMA16, MED27, SOCS5, PTPRG, RABEPK, METTL22,
LINC00472, CYP7A1, PLK2, THNSL1, ZNF37BP, LDLRAD4, SH3GL2, SUV39H2, NAA50, SLC14A1, ZNF804A, RANBP1, FAM204A, CUX2, KLF12, CASD1, LGI1, ZNF287, PGGHG, NMT2, PTGES, PAGE4, MATN3, AZI2, SMAD7,
RFPL1S, GPALPP1, PCNX4, INTS3, FBXL4, GRM1, MINDY3, KCNAB1, MAK16, SOX15, SRR, SLC25A12, H1-0, S100P, GLRX2, BBIP1, MAP4K3, XYLT1, PGGT1B, THAP10, KYNU, BCAP29, STEAP1, OBI1, CCNB1IP1,
NUDT15, DUS4L, MRPL46, TMED7, TACSTD2, MYL12B, MAGI2, FZD1, GIN1, KATNBL1, BBS7, MAL, DNAJC15, FUBP3, KLHL23, KRT37, SLC25A13, RAD52, GRWD1, PDE4D, NAMPT, SATB2, MED7, PLEKHA5, LILRA2,
EXOG, NCKAP1, RWDD3, PTEN, DIO2, BMPR1B, POLR3F, ACOX3, DCK, ATF2, PJA1, SMC5, LIAS, CHML, IL17A, PDLIM5, WASHC3, DGKB, DDX47, OGFRL1, SEPHS1, CORIN, MRPS14, DLEU1, KIN,
MED4, SEC22A, CLEC5A, QTMAN, CLEC4A, PNPLA4, ZFP37, CCDC92, MAP3K20, PTH2R, VRK2, RMI1, ITGB1, PUS7L, SNAP91, EMC6, OTULINL, TAGLN, POLR2G, CACNA1G, RPS27A, PCDH8, THPO, RERGL, FOXF2,
ASB13, COA3, UBE2K, PHF14, BLTP3B, ATRAID, CEP290, RAB28, TRPC3, SCN2A, STRN3, TMEM33, APOBEC3A, RPH3A, THUMPD2, ZNF202, C9orf40, PAM16, IMPACT, PARP11, ZBTB10, TRMT13, NCBP3, SLC12A5, IL1RN,
SOAT1, MORF4L1, NELL1, LILRP2, KRT10, AIRIM, TIMM8A, DGUOK, PDX1, TRPC4, H2AJ, EXOSC2, PYGO1, MRPL20, CRIP1, FZD5, SENP7, TRPM3, PRKACB, PPM1B, APOBEC3B, ANKRD1, LIN7A, PTER, KRABD4,
STEEP1, CKAP4, CKS1B, COX7C, NKX3-1, GEMIN6, SPATA7, MTHFD2L, PCTP, LY6D, PARK7, ANAPC10, UPK3A, PPP1R3A

Decreased expression (290):
PIK3C2B TBC1D2B MED1 BLTP2 CKAP5 PEX2 KIFC1 CHD4 PPIG DNAH6 GRAP2 CDC25B METTL13 SOX2 LRRC36 CDK12 MAP4K1 DNAI1 PAQR6 PCDHA3 PSMD3 SDHAP1 TNXB CLEC1B STARD3
WAS OAZ2 RHOG OR3A3 MXD3 TPP1 NOD1 IK ZFHX2 CEP250 SCAMP2 ASF1B PRG3 PRRC2A FLOT2 BICRA ENGASE LYVE1 ABCA3 PSMC4 NASP NOS2 PTPN6 SMCP ACACB
SART1 KCNG2 SIRT2 AMHR2 MGLL IL19 LIG1 LILRB5 TROAP CLN8 FAM222B PTGIR SLC25A28 AATF ZNF672 TRIM26 GIT1 SAFB AAAS DHX38 SUMO1 CCL22 PA2G4 SEC62 VCP
C7 PLCG1 ZNF862 KMT2A LMTK2 AMH TUT1 ACAD10 TNPO3 SIRT6 INF2 MKI67 GDF5 IL17RA ILRUN HECTD3 DENND1C OR2S2 DCAF7 USP9X TNK2 SRSF4 FOXO4 GLG1 IL6R
ATG9A MAP1S PPP6R1 CETP ANKZF1 ICMT PPME1 CENPF HNRNPA0 FAXDC2 BRD2 UBN1 LGALS9 BRD7 CCDC71 IDH3G CDH17 CEACAM21 AMBRA1 DDB1 PRSS21 RPS6KA2 BLMH CLEC4M HCFC1
CLPTM1 RNF122 PRAF2 THOC2 PTDSS1 GPR137 MPL AGER VPS4A TAAR5 SFTPC HTATSF1 SNRPA GAA ASIC4 TYK2 DNAH9 CXXC1 DNAH2 SEC24C MAN2B1 PUM1 MVP TPR ITGA9
CCND3 SSRP1 SREBF2 ILKAP RDH5 ATP6AP1 WNK1 CRYGB ANKHD1 PFKFB4 SNED1 ZNF646 SUPT6H C1QL1 DDX24 NOCT BAG6 KMT2D PRKD2 TAF15 DNM1 ESYT1 NRDC SGK2 ABCA7
RETSAT VPS39 PLTP SDC3 ARID3B RANBP10 B4GAT1 TUBA4B KDM1A MGAT3 ITPKB EDC4 SPAG5 PCYOX1 EFNA1 IL1RAPL2 KAT6A GPRIN2 ZNF451 ATG13 TIMP2 FNBP4 NUP188 WWP2 CPSF6
WDR26 DAB2 NADSYN1 SYNE2 SLC25A1 UCP2 GSDMB DNAI2 USP14 DYNC1H1 ECH1 MATN1 CYP4F12 ZDHHC11 SNRNP70 ARAF QPRT NPEPL1 TMED9 GUSB ASH1L NCOA6 SYNRG DCTN2 XPC
NUDC LMAN2 KDM2A CTSD IGSF9B RBM10 ACTN4 DIRAS3 SLC19A3 SLC6A8 DLST LRCH4 EIF5B CX3CL1 MARK3 PRPF6 TSHZ2 LIMD1 GPR107 ZNF286A HELZ ZNF446 PPP2R1B LAMP3 SLC46A3
HIP1 RUNDC3A LAMP1 PRSS53 AIFM1 UBXN7 UBA1 FLRT1 EPS8 ZNF768 TPX2 CWC25 CCNF CSK RAB3A TUBG1 CCNP DOK2 MLEC PSMD1 RALGDS ACIN1 PARP1 SEMA6D SFXN3
PTPRS KDSR BMX IL3RA SRRM2 CASR CHST3 SUPT5H AQP1 CLIP3 ZNF337 SCD HNRNPUL2 NPR1 SNX19

Gene set: BRD-K05154886
